Organism: Homo sapiens
Source: Harmonizome dataset Tahoe Therapeutics Tahoe 100M Perturbation Atlas
Set type: drug perturbation
Association: gene-drug perturbation associations by differential expression of gene following drug perturbation
Measurement: gene expression by RNA-seq

Increased expression (100):
HSP90AB1, MYH9, TF, PLOD2, VEGFA, RPL3, AKAP12, SPTBN1, DSPP, CCNY, DDIT4, KDM3A, AFDN, FHIP1A, PPP1R15A, TNIP1, TNS1, PLIN2, HIVEP2, MYO1B, NFE2L1, RPS2, INSIG2, HELZ, RAB6A,
PDE8A, UBA6, SOS1, DSCAM, IGF2BP2, BNIP3, ASPH, PCBP2, HSPA9, FMNL2, CSDE1, ATP2B1, RSRC2, SRRM2, HSP90AA1, WNK1, RLF, PGK1, GOLGA4, HNRNPA1, HOOK2, SPTAN1, FAT1, BNIP3L, NDRG1,
NCOR1, EIF1, HNRNPU, XPOT, FLNB, CHD7, SNX9, ITPRID2, PTTG1IP, ADAM17, OSBPL9, PDIA6, TPD52, HNRNPA2B1, ATP13A3, NCKAP1, TPI1, P4HA1, DTNA, PPP2R2A, ARRDC3, ZFP36L1, BRD2, WWC2, ZFAND3,
DNAJC5, CHD9, FBXO42, HYOU1, RBPJ, CCNL1, GBE1, RPS18, ATAD2B, CEP250, DST, EGLN1, HSPA8, RPS15A, SERINC1, SF3B1, PACSIN2, FAM13A, EEF1A1, YWHAG, RPS12, TPM3, RNASET2, YTHDC1, PRKAR1A

Decreased expression (100):
APOB, IGF2, SERPINE1, FN1, GPC3, EHBP1, LRMDA, PLCB1, TM4SF1, C3, LRRTM4, TPT1, NKD1, MAML2, ACSL4, ITPR2, SERPINA3, GAPDH, NPAS2, ZMYND8, SERPINA1, PTCHD4, FRMD5, MBNL3, TFPI,
IMMP2L, SOX5, ROCK2, NCOA7, MAGI2, TNFSF14, ZBTB20, RPS24, DNAH17, EGR1, GPC6, ELL2, SLC6A14, GPAM, SCD, OSMR, TIMP1, A2M, VCL, ABTB3, FHIT, EPAS1, ARL6IP1, UBE2D2, EML4,
SYNJ2, GMDS, SNTB1, RPS8, ITGAV, EXT1, PERP, GK, MARCKS, SYN3, ITGA2, AGO2, VPS54, FARP1, NPR2, SDC4, STAU1, HIF1A, BCL2L1, DDX5, PHF3, PEG10, ACTN4, PARD3, TAS2R14,
MALRD1, STAT1, PEG3, RASGRF2, SVIL, RPL38, MBD5, KAZN, ARL5A, RRBP1, HS2ST1, RPLP1, GLIS3, NFE2L2, IER3, KLF6, TPM4, PDGFB, RNF213, IGF1R, ABCC2, SLF2, RAPGEF5, MSI2, IQSEC1

Set: Tolmetin_HepG2/C3A
Tolmetin perturbation in HepG2/C3A cell line (Tahoe Therapeutics)
